CPC013 HT29 6H-s1022-10.0
Homo sapiens, Enrichr library LINCS L1000 Chem Pert

Set type: genes differentially expressed after treatment with a drug or compound
Resource: https://clue.io/

Up-regulated or higher (16):
- NR3C1 (nuclear receptor subfamily 3 group C member 1)
- NOTCH1 (notch receptor 1)
- DSG2 (desmoglein 2)
- CRYZ (crystallin zeta)
- EFHD1 (EF-hand domain family member D1)
- NFIB (nuclear factor I B)
- NAXD (NAD(P)HX dehydratase)
- HNRNPH2 (heterogeneous nuclear ribonucleoprotein H2)
- ELK4 (ETS transcription factor ELK4)
- ASB4 (ankyrin repeat and SOCS box containing 4)
- COL4A1 (collagen type IV alpha 1 chain)
- GNL3L (G protein nucleolar 3 like)
- DSP (desmoplakin)
- BATF (basic leucine zipper ATF-like transcription factor)
- ADCY9 (adenylate cyclase 9)
- ARL3 (ARF like GTPase 3)

Down-regulated or lower (11):
- ATP2B1 (ATPase plasma membrane Ca2+ transporting 1)
- CSGALNACT2 (chondroitin sulfate N-acetylgalactosaminyltransferase 2)
- HNRNPA3 (heterogeneous nuclear ribonucleoprotein A3)
- ATOSB (atos homolog B)
- FGA (fibrinogen alpha chain)
- BIRC3 (baculoviral IAP repeat containing 3)
- PCMT1 (protein-L-isoaspartate (D-aspartate) O-methyltransferase)
- CAST (calpastatin)
- CNMD (chondromodulin)
- CYP2R1 (cytochrome P450 family 2 subfamily R member 1)
- SHTN1 (shootin 1)
